Organism: Homo sapiens
Source: Enrichr library RummaGEO DrugPerturbations 2025 (part 2 of 2)
Set type: genes differentially expressed after treatment with a drug or compound
Resource: https://rummageo.com/

Up-regulated or higher, continued:
QRICH1, MAML3, GJA1, ARHGEF26, MYBL1, ZNF730, PAX9, NUCKS1, MEGF9, ORAI2, SERPINA5, SNX9, HEPH, NUDT5, NUP133, MTOR, PTPN1, PRTFDC1, GTF3C4, DTYMK, FOCAD, KCNE3, POGK, CENPK, NR2F2,
CD24, RFC3, TRIM9, TXNRD1, MARCHF8, MSH2, SLC26A2, PCDHA11, CSF1, EPHX2, GTPBP2, ARPP19, SPECC1L, NETO1, VAT1, SFMBT1, TRIM6-TRIM34, ADAM22, NAP1L3, COL9A1, NAA40, VRTN, SIX4, HBEGF, DBF4,
EZH2, CMTM3, BBX, BRD8, CKS2, CDKN1B, TYRO3, ZWINT, UNG, GPM6B, KANSL1, KIT, CENPN, SKAP2, FOXC1, TTI1, KIF14, HOMER2, RPA3, C18orf54, POLD1, ITGA1, VRK1, KPNA2, EFNB2,
ARL2BP, PTPRJ, EFNA1, BLM, GPRASP2, PAQR3, ADD2, TLE4, CCDC18, STMN1, TMX1, ZNF212, PDLIM1, DNMT3B, TSPAN6, SLC2A3, BNIP3L, LINGO1, RMI2, MAPRE2, APLNR, PLK1, ARHGEF39, S100A10, BUB1,
PPP6R3, UNC5C, CDCA8, CHD1, SOX2, USP53, TMEM245, ORC3, AS3MT, COL2A1, POLE2, CAV1, DMRTA1, PRDX2, SERPING1, F11R, CAND1, HAUS6, SASS6, HLA-C, NUF2, WDR76, INCENP, SERPINE1, HAPLN1,
DEPDC1B, EXT1, FOXL1, NAV1, HTR3A, MAMDC4, CTC1, DUSP16, ENO2, NLGN1, ANP32E, CCNA2, ACTN4, PRTG, LGALSL, SHISA3, PCYOX1, C21orf58, PHLDA2, RRM2, FIGNL2, BORA, DDIT4L, SPRY2, MAP3K11,
L1CAM, TOPBP1, TSHZ2, EXO1, RORA, LGALS8, MAP9, CCL2, IMPA1, NRAS, PHACTR4, SYTL5, HACD3, GLP2R, FANCI, HNRNPF

Down-regulated or lower (1486):
GSG1L, SMPX, TRIM63, TTC9, CD9, LETMD1, GADL1, MAPRE3, RPS27A, FAM78A, COL6A2, MFN1, FNDC5, RPS3, FAM114A1, COBLL1, GPR155, EXOC6, OSR1, STRIT1, RPS6, PCBD1, PROB1, PRSS35, DOCK10,
NAV3, PLK2, TPM2, CHRNB1, ITGBL1, ADORA2B, RTCA, DSEL, RNF103-CHMP3, APBB2, SULF2, THBS2, TMEFF2, PACSIN1, TAOK3, RFLNB, COX6A2, LAMA2, LUM, TRPC5OS, TTYH2, ACSL1, INPPL1, RCN3, RUNX1T1,
REEP1, MINAR1, HIPK3, ZFHX3, LMNA, SMOC2, MYOM2, GATA6, IGF2, DYSF, SMIM3, TMCC1, MRLN, RPL23, MYO18A, RPL26, PHETA2, POLR1E, RPL19, ASXL3, BNC2, CACNG5, UBE2D4, ADGRG2, ENTREP1,
DBNDD1, CDC42EP3, PRKCB, NTF3, ERC2, AZIN2, SEPTIN5, IL1R1, RPL11, CCNY, RNF41, NPC2, FZD8, MYO9A, AFAP1, NOA1, PPFIBP2, MYL1, TMEM26, RPL9, CACNA1B, GPRC5B, NCAN, ANKS1A, HRC,
ABRA, RPL15, RPL29, RGS16, FMO1, P4HA2, PLCXD2, PPP1R12B, SNX18, MTTP, GRSF1, JAM3, B3GALT2, ADAMTS5, MCU, SFRP4, CASZ1, CCDC169-SOHLH2, ZBTB47, PLXNC1, AGL, SYNE3, LONRF2, FAM13C, CCNI,
LGALS1, RYR3, TANC2, AARS1, MYOZ1, SLF2, COL16A1, ALDH1A1, ALPK2, E2F8, RPS4Y1, PTGDS, GSTM3, FBXO10, PCNX4, LIMA1, SLC22A5, ADAMTS17, PLA2R1, FREM2, SH3GLB1, NECTIN3, PRDM2, TNNT1, MRAS,
ADARB1, MYL2, TSHZ3, TLE5, JAK1, CHRNG, HIF3A, KIAA1217, C1orf105, CPEB4, NT5DC3, SPHKAP, ABLIM2, CNKSR3, RXRG, LRFN5, LMCD1, KCND3, KREMEN1, SERPINB12, CCIN, STK24, PSMA7, RASSF2, SBK2,
SNPH, PURB, ESYT3, TBC1D10C, ZNF469, TMCC2, ANTXR2, STX11, CPEB3, DKK2, ACVR2A, CHRNA1, MYORG, POU3F3, SNTA1, RPL34, DIP2C, ARMCX6, BRINP1, CACNA1G, CLK4, MYL5, DOCK9, PITX3, EPDR1,
MAP4K4, RPS17, SPTBN1, MYL6B, ID4, TBC1D2, RNF144A, VSIR, MGP, OAS1, RPL36, CACNG4, GPD1L, RPL31, ACBD3, PRSS12, LDLRAD4, FKBP14, CCN3, EIF3H, PDLIM3, MATN2, MPZ, CADPS2, TMEM64,
DOK5, JAG2, LARP4B, RPL17-C18orf32, TUBA4A, PDE4D, PINK1, TLX3, POU4F1, LRRN4CL, ALDH1A3, SERTAD4, RNF11, ADAMTSL1, ASB4, FGF13, EIF2S3, SELENOW, EIF4A2, EDNRA, TLCD2, SLC7A2, RHOJ, ISL1, ARHGEF7,
CSDC2, KDELR2, SIAH3, MXRA5, STS, NPAS3, MFAP5, PDHA1, SPEG, MICOS10-NBL1, LRRK1, UBE2E2, ADGRG5, RYR2, MDN1, XPO4, TIMP2, TET2, PRKAR2A, ACKR3, ITGB1BP2, CDH11, SH3KBP1, FRY, GABRA5,
EIF3L, PDZRN3, WIPF3, FYCO1, SH3PXD2A, JAM2, COA4, SPATS2L, SYNPO, FGFR4, MYLK3, AKR1C1, PRPF38B, CPEB2, CRTC3, EEF2K, OLA1, RPS25, ITGA6, ERG, PXDN, NTN4, CASP4, AHNAK, WNT10A,
LBX1, JPH2, PTGIS, LDB3, LTBP3, COQ9, NECTIN1, SEZ6, GNL3L, ATF7, TBC1D8, TUBB6, KCNMA1, FOXO1, RPL37A, CDK5R1, NOG, CSGALNACT2, AFAP1L1, CASS4, KCNE5, SGCB, PDGFC, SYNPO2L, PLAGL1,
LRIG1, FABP3, SMIM44, ZBTB7A, ARRDC4, SLC35F3, PLXDC1, FLNC, MINDY4, ADAMTS18, RIPOR2, EIF3E, GATM, LPAR4, SORCS1, THG1L, EEF1B2, AMER1, TRAF5, EPCIP, SH3RF3, ADSL, FZD1, ELAVL2, OBSL1,
MYOZ2, OSBPL6, ACOX1, CUX2, ELK4, MIDEAS, MEF2C, RNF150, SMARCA2, ADAMTS9, WWTR1, COL15A1, SPG21, FAM171B, RND3, SLC15A2, RPL7, RPL27, WNT11, HSDL2, LRRC3B, GJB2, SH3BGRL, RORA, RPL28,
F13A1, THSD4, COL5A1, GDPD5, ARHGEF37, AMPD1, CDC42EP2, PARP9, NR3C1, RARRES2, IRX3, KCNQ1, ELF4, EPHB2, TMEM47, KY, LOX, FLVCR2, DSCAML1, CDH19, CNTN6, ANGPTL1, TEAD1, FSTL4, SIX2,
TNNI1, PALMD, RTL1, USP13, CDPF1, HJV, GLRA2, SYTL3, SLC6A17, MPP2, CDKN1C, LRRC7, ZNF556, PITPNM3, PARVA, TOX, RBFOX2, NEK7, PTGFR, PRDM8, ASB5, LSP1, ATP2B1, TPD52L1, EYA4,
TMOD1, UBA7, VCF1, ZNF438, PPP1R15B, TNNC2, PPP1R3B, SPON1, CFI, TMEM38B, EIF3M, SLC16A2, RARB, RPL41, TPRG1, SCO1, WRNIP1, ITGA4, PIEZO2, IL11RA, PER2, CASTOR2, CDK14, GFRA1, AQP3,
SFRP1, RBM20, RTL9, NEXN, MYOM3, MYH7B, SEPTIN4, VASH2, SIM2, GSTM2, TBC1D2B, CYP2J2, FRMPD1, CCDC8, NSG1, PRNP, RPL35, BIN1, KCNK2, ARHGAP23, RSAD2, PPP1R7, PDE3A, CSMD1, RPL6,
PRKAR1A, RPS24, STK31, SLC22A31, HHATL, PPP1R3A, RAP1GDS1, HTRA1, POSTN, EGFL6, GFAP, COL1A1, LZTS1, GPAT3, MFAP4, SCN9A, AHR, SRL, ANKRD44, RYR1, RPUSD4, GAS7, FGF11, HS6ST2, MYH6,
ZFHX4, SETBP1, KCNB1, CDV3, ARLN, CCDC54, MEF2D, PPIC, SLC24A3, ALPK1, JPH1, ASPN, GGA2, H2BC21, P4HA1, ADAMTS2, FGD4, MID2, BARX2, PSME1, UTS2R, FBN1, USP6, KLF9, SRGAP1,
COX7A2L, HID1, MYF5, BCL2L2, SLTM, MPG, ABCA8, MAMLD1, LGI2, WARS2, AGAP2, KAT2B, STK39, SLC1A4, TMEM182, LRRC17, NOTCH2, TMEM131, GPNMB, MAP6, MFSD2A, NT5C1A, SNX3, WNT2B, ADAMTS1,
PID1, DEPDC7, ID2, ADGRA2, TSPAN7, IGSF22, SUSD6, RPS20, OLFML2A, CRISPLD2, TRPC6, MUSTN1, TEAD4, MYLK4, PTPRU, GRAMD2B, SHD, PRKAG3, EPB41L3, JMJD6, IQSEC1, ADGRA3, RPL22, KCNMB3, CILP,
MYOF, ZNF385B, BLCAP, KLHL29, HTR3E, EFHD2, LRRN1, WBP1L, MEGF10, GLMN, NUPR1, PARM1, TACC1, VIM, ITIH2, N4BP3, RPSA, SCN3B, ENPP4, VLDLR, POLR1D, DNM3, WNT7B, RAB12, ABLIM3,
RTF2, BMPR2, LTBP1, TBX3, MYOM1, PGBD5, CCDC80, RPL18, LIX1, HRK, VPS37B, PKHD1, CEACAM16, HDLBP, SOCS4, TNS1, RPS7, CTSK, GXYLT2, COMMD6, NCOA1, MAOB, CLSTN2, QKI, CAVIN4,
NBAS, IL20RA, PITRM1, RNF103, PDE4DIP, GOSR2, CAND2, RIMS4, MTARC2, TMEM119, OXA1L, APBA1, RGS10, SLC41A1, PMP22, HCFC2, SHISAL1, ATP1B4, RPL4, RNF125, CLMN, TMEM38A, ITSN2, GMPR, SOCS5,
C1R, ARPP21, EEF2, TMEM200A, SCN7A, PTX3, CNGA3, CCND3, SYN2, TBX5, DLC1, EEF1A1, KANK2, MYH3, TPT1, ITGB6, PTGER2, GSN, IL17D, UBR3, EFHD1, AK1, MYH2, CAVIN1, SLITRK4,
LOC102724428, PCGF5, GIT2, TGFB3, LDLRAD3, RPL38, TLL2, SMYD1, ITGAD, CTSH, BICC1, SLC35E3, GYG1, EIF4B, ALPK3, VGLL2, EMX2, RBFOX1, QTMAN, GRIN2B, CTIF, SMTNL1, RPLP0, HHIP, KIF13A,
EHD2, GRAMD1B, CEMIP, DES, WSB2, RACK1, ABRAXAS1, RNF144B, NPRL3, ZEB1, ATP2A1, ACTC1, TECRL, STRADB, ROS1, RPS14, JSRP1, TULP4, SLC27A1, P2RX1, RBM18, NES, PVR, RAB29, USO1,
FAM120A, ALAD, TMED3, SAMD4A, SH3BP5, RAI2, APOBEC2, COL3A1, SLC40A1, IFI44L, KIF24, SPTB, PI15, ELMOD1, XIRP2, PNMA8A, MTERF2, SYPL2, BEST3, TMEM220, NCS1, KCNJ11, IQSEC2, PTCHD1, GTF3A,
ACTN2, MAPK8IP1, PLEKHD1, TNIK, ONECUT2, CNRIP1, PRRX1, FGFRL1, DMPK, COL23A1, AGO2, IGSF9B, PXMP2, CREB3L1, CYBRD1, PRKG1, AMPH, SERTAD2, PSEN2, SFRP2, TGFBR3, FAT4, IDH3A, LRP12, DCLK1,
ARHGAP31, CCDC6, HOXC11, INHBE, ECM2, KCNJ6, ABCG1, RPL27A, CCNG2, TMTC1, FZR1, ESRP1, TNNI3, HIVEP3, RUNX1, SLC17A8, COL1A2, ZNF280B, VGLL3, NFKB1, ID1, OTUD4, CCDC149, ADPRM, LRCH1,
BCL6, FOSL2, GAS2, BTN3A3, RBM24, GLRB, CRYL1, ASB2, PNMA2, C1S, APOL4, LRRC1, ATF5, ATXN1, KLHL13, HAS2, CELF2, DKK3, NOP53, NKAIN4, PPM1E, GHR, TRIM7, ITGA11, SMARCD3,
ANKFN1, SLC25A6, SLC46A3, AGPAT5, FNDC1, XPOT, MTHFD2, MVP, CNOT6L, EPHX1, CACNA1E, IGFN1, PDE7B, NAV2, PLSCR4, DHX34, DYM, JCAD, HOMER2, TRIM55, NACA, STYXL2, HEY1, RPS26, SERPINE2,
MYOT, SMAD3, ADRA1D, CD302, AKR1C3, RNF227, HSPB6, PLP1, CSRNP2, CACNA1S, MITF, WDR44, ATP2A2, PPME1, C4A, COL21A1, PKP2, BACE2, FAT1, RPL21, IGBP1, CDON, NGFR, ENG, KCNA1,
GRIP2, RUSC2, ERAP2, SBDS, MPC1, MUSK, MALL, KIAA1549, ANXA6, CHL1, CSRP3, CRYAB, CBX6, GOLGA3, CAPN6, LRTM1, GREM2, CCDC9B, CKMT2, OPHN1, SP100, LSMEM2, FMNL3, ICOSLG, ZIC1,
RAI14, TDRD7, ADGRA1, CHD3, STAC3, RNF217, RPL39, PDE4A, NOVA2, PRKAA2, CTNNA3, ARHGEF6, DNAJA4, ZEB2, IGDCC4, RASGRP3, ASB8, NTRK2, CD82, SLC5A1, PDGFRL, ACTA1, RPS4X, SORCS2, MYH14,
EEF1A2, TRIM38, OLFML2B, CUBN, PMEPA1, NENF, TNNT2, NRXN2, MYF6, MAP1LC3C, MAP2K1, TENT5A, YIPF7, COL6A3, DCAF5, C3orf70, FAM20A, PRG2, TNNI2, GLCE, ISLR, NBPF1, LRRFIP1, ALK, SRGAP2,
TBX15, LGR5, EN2, PRKCSH, ABTB2, SOSTDC1, RC3H2, KCNE4, CORO6, CAMK1D, NOL6, EIF3F, PLP2, DCLK2, TSLIG3A, ADAMTS4, ZNF536, GARS1, ASB15, ABTB3, SHFL, ARHGAP24, RPL13A, HOXA10, ZNF555,
ITGA7, SLCO5A1, PLEKHA6, ENAH, SOX8, PDE8A, NRK, NIPAL2, RRBP1, SORT1, SOX1, RPL14, PMAIP1, RABEPK, RAB6B, RPS18, DCX, TBC1D1, PAPSS2, LRRC14B, SGCD, MYMX, METAP2, XIRP1, MYO16,
SEMA6B, AKAP6, RASSF4, SPAG6, NNAT, PALM3, ANK2, COLEC11, MTURN, EGR1, SNTB1, RELL1, LMOD2, NPAS2, WFIKKN2, GPRC5A, EFCAB14, NID2, SLC16A4, SSC5D, PARD3, SYNPO2, ALDH1L2, ADI1, NXPH4,
SMAD9, C2CD3, APOL5, CARNS1, TCEA3, PPFIA4, NNMT, C11orf87, PLCD4, GRIN3A, GTF2H1, SLC24A4, ANKRD13A, GOLGA2, MRAP2, TCAF2, EMP1, MBNL3, LRRC39, RPL7A, TMEM120A, CAV3, HSPA8, SLC4A4, PLPP1,
NCAM1, VEGFA, GGT5, SERPINF1, TMEM117, SOBP, MLIP, FIBIN, ECPAS, SFT2D1, PLEKHA2, STING1, KSR1, EIF4E2, PMPCB, TMEM120B, SEC31A, IFI6, AHNAK2, TNFSF10, URB1, CD109, SPARC, CXCL10, PABPC4,
TTLL11, C1QTNF3, COL14A1, EHD4, NDP, SLC25A3, TFAP2B, CCDC141, MGLL, CYTH3, NANOS1, REPS2, NFIA, CERCAM, CD36, MACF1, SSPN, MYO1E, PAX7, ADAM19, C4orf54, ABI3BP, EML6, RPL36A, CLIP4,
OR7A5, HSPB1, RAB15, LAMP5, RPL23A, TIGD1, FKBP9, NBEAL1, OCA2, HCLS1, SPARCL1, SRPK3, FGF9, ECHDC2, SLC25A37, VCAM1, INKA2, IFI44, EGFR, RPS21, ABAT, PLAAT4, RGS4, RAB40B, SLC25A12,
SLN, KCNF1, SETD7, HTR7, RBM3, ERBB4, BCL11A, LGI1, STBD1, RASSF3, TPM3, EMC10, NNT, TMPRSS4, SEC24D, UXT, CASQ2, DGKB, EEF1G, NCAM2, SGCG, RIOX2, KAZALD1, KLHDC10, CD247,
SRGAP2B, COL11A2, AKR1C2, SPIRE1, NBPF14, RBMS2, STK17B, HSPB3, PRUNE2, WNT9A, PITX2, RPL10A, NEURL1, RPS15A, MYH13, SCG2, RPS13, PDLIM5, NRG1, CNTN2, DPYSL5, VDAC1, PPP1R3C, NEB, GABRB3,
KCNC4, LPAR1, NEXMIF, GPR37, INSIG1, FRMD3, RPL30, BCAM, CLCN5, TRPS1, CLU, ACOX3, EN1, SLC44A3, MN1, SCRT2, ACHE, TARS3, TEX2, KIAA1755, POLR3D, CAPN3, EDN3, SEMA3C, EGLN3,
PPP3CB, TRIM72, TRIM54, PTPRT, GRPEL1, LIMS2, ARHGAP9, DIPK2A, ZNF436, RHOBTB3, GSG1, TDO2, NOB1, CYB5R1, GJD4, ASB1, OPN3, KCNN2, POLR1A, SAR1A, MEF2A, DYNC1I1, SLC7A7, KLHL14, ABL2,
DCAF6, IL17B, P4HA3, RPS23, ENOX1, TCEAL1, OSR2, COL9A3, SPTAN1, FBXW7, SLC9A7, KLHL40, MORC4, STARD13, ZIC4, SVIL, NIBAN1, COPZ2, SYTL2, TTC3, PAFAH2, IRX5, VASH1, COL6A6, FOXD3,
RHOQ, IFIT2, RPL3, CHODL, ST6GAL2, RPS27, ADAMTS14, WSCD1, PCBD2, SCRG1, BCAS1, SCN4A, TRDN, OLFML1, ZMYND11, KRT40, TP63, DCN, KIF1A, LMOD3, CHST1, DHRS7C, ZNF70, MAP3K7CL, OTOR,
STUM, COBL, UNC45B, NDUFA10, ARHGAP6, SLITRK3, RAPGEF1, KDELR3, NCALD, PLCL1, PDE1C, RRAGD, PRKAB2, RPL5, FOXO4, SSTR1, SVEP1, KLF4, NFIB, PKIA, FZD4, ERBB3, ZNF622, BTN3A1, ABLIM1,
PTPN21, SORBS2, HCN2, SLC17A5, FBXO32, NELL2, SEL1L3, DDR2, GBP2, MYH8, ITM2A, TOM1L2, TSPAN33, PTPRQ, PRKX, TMEM131L, EEF1D, GREP1, TPPP3, RPS8, GPX7, FMNL1, EYA2, ASH1L, NTNG2,
RTN4, GABRR1, SULT1E1, KCTD12, GPR153, SEMA6D, TRAF6, ENO3, PRR32, C10orf71, RASAL2, XYLT1, PCDH7, NFKBIB, POPDC3, PRDM11, DNAH17, MROH7, KLHL31, ENDOD1, COL19A1, DRP2, RSL24D1, AKAP4, PARVB,
H2AC6, COLGALT2, KLHL41, PNKD, IGFBP3, IGF1, ZACN, SIRT2, ABCC9, COL12A1, MTSS1, LINC02798, SERPINB6, NR2E3, FOXP2, MRRF, FRAS1, MAMDC2, MYL4, PTPRZ1, ADCYAP1R1, ARHGEF4, KLF5, CHRND, SYNC,
PHLPP2, MAMSTR, ZBTB18, IGSF11, DNER, EIF1, OSBP2, CRPPA, HOPX, TRAK2, RPS5, PLXDC2, PTPRD, MAP4, NWD2, KCNK1, PRDX5, TXLNB, FGF7, TNNT3, RPL32, FGF5, NPNT, KRTAP3-2, PPP1R1B,
CCDC3, METAP1, PTGDR, RPL12, COL6A1, SELPLG, CACNB1, UGP2, NR3C2, PLCE1, ACOT11, LAMA4, AKNAD1, SORCS3, AUTS2, ADPRHL1, POPDC1, ATP2B4, ZNRF3, GBP1, WT1, FILIP1, RPS11, CMYA5, CDH15,
CFH, CRABP1, RPS16, HADHA, ITGA2, NHSL1, ZNF106, PALLD, BCL11B, PLAT, HSPG2, GABRB2, VSTM4, PGM5, KANK4, RPS12, NFIX, KIF1B, EPHA5, MS4A8, CACNA2D1, JAZF1, MYL10, SCARA5, KCNN3,
MYBPC1, RSL1D1, CPT1A, YBX3, KIF1C, EHBP1L1, ST8SIA5, MPPED2, MYBPC2, RPL37, FBLN5, EBF3, LMO7, PPARGC1B, ERLN, MTSS2, MYO18B, PLEKHA4, POU3F1, ADH1C, PRR16, DCHS2, FXR1, GLT8D2, RPS3A,
INPP4B, DEPTOR, CBFA2T3, ARHGEF2, CFL2, PLPP3, NEDD4L, SEMA6A, TMEM255A, RPL35A, USP18

Gene set: GSE164874 5 V 9 PREDNISOLONE HUMAN
Study: GSE164874
